Organism: Homo sapiens
Source: Enrichr library LINCS L1000 Chem Pert Consensus Sigs
Set type: genes differentially expressed after treatment with a drug or compound
Resource: https://maayanlab.cloud/sigcom-lincs/#/Download

Up-regulated or higher (245):
ABCB6, ABHD4, ACAT2, ACSS3, AIMP2, AK4, AKR1B10, AKR1C1, AKR1C2, ALDH3B2, ALDOA, ALG5, AMDHD2, ANXA6, ANXA9, AQP3, ARPC1B, ATF4, ATF5, ATP2A3, ATP5MC2, ATRAID, AUTS2, BAX, BDH1,
BEX3, BHMT2, BPIFA1, BST2, C1R, C1RL, CA12, CALML5, CBR1, CBS, CD36, CDC14B, CDC25B, CFB, CHAC1, CNOT7, CORO1A, CPNE1, CPT1A, CREB1, CTNS, CTSA, CXCL12, CYREN, DAG1,
DCPS, DCXR, DDIT4, DEFB1, DHCR24, DHCR7, DIPK1A, DNAJA3, DUSP3, E2F2, EBP, EEIG1, EGLN3, EIF4EBP1, ELOVL6, ENDOG, ENOPH1, EPHX1, ERBB2, ERG28, ERP29, ESD, ETNPPL, EVA1B, EXOSC8,
F12, FADS2, FAM174B, FAM216A, FBXO9, FDFT1, FDPS, FGL1, FKBP10, FKBP11, FKBP5, FPGS, FST, GANAB, GATM, GGPS1, GNPDA1, GOT1, GPX2, GRB10, GSTA4, GSTZ1, GTF3A, GUCY1A1, HAX1,
HMGCS1, HMOX1, HOXC10, HOXC6, HTRA1, IDE, IDH2, IFIT1, IFRD2, IGFBP5, IL1R1, IMP3, IMPA2, INHBE, INSIG1, INTS3, INTS6, ISG15, JADE2, KDM3A, KEAP1, KIT, KLK12, KRAS, KRT1,
KYNU, LBP, LEPROT, LMO4, LOX, LTBP1, MEPCE, MID1IP1, MPC1, MRPL34, MRPL49, MRPL57, MRPS11, MRPS18B, MSMO1, MTHFD2, MXI1, NGRN, NME6, NR2F6, NUCKS1, NUDT9, NUPR1, OAS1, ORAI3,
OXA1L, P4HA1, PCK2, PDIA3, PEX11A, PGLS, PHGDH, PHYH, PIK3C2B, PIPOX, PIR, PITX1, PMVK, POGLUT2, POLD4, POR, PPP1R14B, PPP1R3C, PSMB8, PSPH, PTPN13, PTPRCAP, PTPRZ1, QPRT, RAB13,
RAB8A, RABEPK, RARRES2, RBM34, RFC2, RGS4, RHOD, RNASET2, RNF167, RNF187, ROBO1, RRAGD, RUNX1, SC5D, SCAF11, SCAND1, SCD, SCO2, SEPHS2, SERF2, SHMT2, SLC29A2, SLC2A10, SLC38A1, SLC50A1,
SLC7A11, SMAD1, SMARCD2, SORL1, SPINK1, SQLE, SRM, SRPRB, SST, STAP2, STK10, STN1, TBL1X, TBL2, TEX264, TFPI, THAP11, THBS1, THBS2, TM7SF2, TMEM223, TMEM45A, TMT1A, TNFRSF11B, TNFRSF1A,
TOM1L1, TP53, TPBG, TRAK2, TRIB3, TRIM16, TSC22D3, TSKU, TUBD1, TWF2, UGT2B28, WASHC4, WIPI1, WNT5A, WWC3, XBP1, XPOT, ZHX2, ZNF688, ZNF91

Down-regulated or lower (247):
CDH1, HOXD1, RTN1, LGR5, IRS2, HLA-DMB, MAP7D1, ITGA6, MYBPC1, CXADR, FRZB, MITF, SYT1, BTBD3, RBM25, FOSB, CHD7, SLC30A1, SLC39A6, PPM1B, QPCT, NELL2, GBP1, SCAF4, MT1E,
DUSP5, ATF3, GPRC5A, NR4A2, TBX3, LDHB, SAT1, SCRIB, POSTN, LY75, SERPINA1, SIK1, UGT8, PLEKHB2, SCGB2A1, CSTA, ELOVL5, MYOF, OGN, TUT4, CXCL11, FOLR1, RCOR1, HDAC9, GALNT12,
CHD1, COL4A5, FGF9, TFF3, CLDND1, MMP7, AXL, MKI67, A2M, MMP9, MT1F, MALL, MIS18BP1, NEDD9, MT1X, MS4A3, MRPL33, CA4, PLA2G2A, TFF1, EHF, KRT19, S100B, SCGB1A1, LAMC2,
STMN4, CEACAM8, ADAMDEC1, AOC3, DUSP6, ITM2A, RGS2, CHI3L1, RALB, ANXA1, PCLAF, BTG2, PRAME, MICAL2, MAP4K5, NKX2-1, CDC42EP3, DUSP2, JUN, HBB, RRM2, SPP1, SCD5, AREG, CPM,
NAV3, C3, DTX4, TNFSF10, APLP2, MT1G, CCNB2, FAM171A1, ANKRD36, EMP1, LGALS1, AIM2, TGFBR2, CASP10, NDP, TUBB2A, LTF, GRIA2, ARHGAP29, PMP22, DUSP4, AGTR1, CORO1C, PDE9A, GADD45B,
SPAG9, PRL, NMT2, FRMD4B, TMEM158, CCN2, BACH2, TACSTD2, S100A12, BPI, RPS4Y1, BTG3, RGCC, CEACAM1, CCDC88A, TGM2, NAMPT, ADO, MAFF, CAPN3, GALNT3, PHLDA2, ARID4B, GABRP, SLC26A3,
PDP1, TSPAN13, CAMK2N1, EPCAM, RNF19B, RPS6KA5, SNAP25, FOSL1, CD83, LGALS3, APOD, NT5E, TMSB15A, AGPS, ADGRE5, SOX17, GPRASP1, LUM, LEF1, FN1, HBEGF, NFE2L3, AKT3, RAC2, MELK,
ITGA3, CKS1B, LRRN3, ZDHHC11, KCTD14, EGR1, STX12, MAP7, CDK7, SERPINB9, HIC2, DKK2, RGS13, NTRK2, SEC14L1, RAB11FIP1, TIMP3, ADARB1, PRG2, CCND2, ZBED2, GALC, VAMP1, PLAU, OLFM4,
CHGB, MAP4K4, CKS2, FAM3C, MT2A, CHI3L2, CYP26B1, PNMA8A, JMJD1C, CXCL8, SELENBP1, PTGER4, GLRX, SRGN, SAMD4A, S100A6, MAD2L1, ARNT2, IER5, MT1H, ELANE, ANOS1, PDE4B, TSPAN7, IER3,
OVGP1, ALOX5AP, KRT81, CD38, BEX1, SCGB1D2, ST18, COL4A6, PTPRN2, CCN1, DCLK1, NDNF, IGF1, ATP5PF, CLIC5, CRIM1, EGR2, MET, AGTPBP1, MAGEB2, CAV1, MT1HL1

Set: WZ-4002
